Organism: Homo sapiens
Source: Enrichr library LINCS L1000 Chem Pert
Set type: genes differentially expressed after treatment with a drug or compound
Resource: https://clue.io/

Up-regulated or higher (85):
- ABCC3 (ATP binding cassette subfamily C member 3)
- ABCF2 (ATP binding cassette subfamily F member 2)
- ACAA2 (acetyl-CoA acyltransferase 2)
- ACSBG1 (acyl-CoA synthetase bubblegum family member 1)
- ADAM17 (ADAM metallopeptidase domain 17)
- ADCY9 (adenylate cyclase 9)
- ADRA1A (adrenoceptor alpha 1A)
- AK2 (adenylate kinase 2)
- ANXA2P2 (annexin A2 pseudogene 2)
- AOX1 (aldehyde oxidase 1)
- APOBEC3A (apolipoprotein B mRNA editing enzyme catalytic subunit 3A)
- APOE (apolipoprotein E)
- ARL4C (ARF like GTPase 4C)
- ASCC1 (activating signal cointegrator 1 complex subunit 1)
- ASRGL1 (asparaginase and isoaspartyl peptidase 1)
- ATP6V0A1 (ATPase H+ transporting V0 subunit a1)
- AURKA (aurora kinase A)
- BCKDHB (branched chain keto acid dehydrogenase E1 subunit beta)
- BCL6 (BCL6 transcription repressor)
- BRD4 (bromodomain containing 4)
- CASQ2 (calsequestrin 2)
- CD52 (CD52 molecule)
- CD55 (CD55 molecule (Cromer blood group))
- CDK10 (cyclin dependent kinase 10)
- CIB2 (calcium and integrin binding family member 2)
- CLOCK (clock circadian regulator)
- CMTM6 (CKLF like MARVEL transmembrane domain containing 6)
- COLGALT2 (collagen beta(1-O)galactosyltransferase 2)
- COPE (coat protein complex I subunit epsilon)
- COPZ1 (coat protein complex I subunit zeta 1)
- CPNE6 (copine 6)
- CPSF7 (cleavage and polyadenylation specific factor 7)
- CYBB (cytochrome b-245 beta chain)
- CYP1A2 (cytochrome P450 family 1 subfamily A member 2)
- DDX28 (DEAD-box helicase 28)
- DICER1 (dicer 1, ribonuclease III)
- DPT (dermatopontin)
- DPYSL4 (dihydropyrimidinase like 4)
- DTNA (dystrobrevin alpha)
- DTX2 (deltex E3 ubiquitin ligase 2)
- ECEL1 (endothelin converting enzyme like 1)
- ERAL1 (Era like 12S mitochondrial rRNA chaperone 1)
- F3 (coagulation factor III, tissue factor)
- GART (phosphoribosylglycinamide formyltransferase, phosphoribosylglycinamide synthetase, phosphoribosylaminoimidazole synthetase)
- GHR (growth hormone receptor)
- GRN (granulin precursor)
- HNRNPA3 (heterogeneous nuclear ribonucleoprotein A3)
- HUS1 (HUS1 checkpoint clamp component)
- ID4 (inhibitor of DNA binding 4)
- IDH3A (isocitrate dehydrogenase (NAD(+)) 3 catalytic subunit alpha)
- IDH3B (isocitrate dehydrogenase (NAD(+)) 3 non-catalytic subunit beta)
- IFNW1 (interferon omega 1)
- IFT81 (intraflagellar transport 81)
- IGF2R (insulin like growth factor 2 receptor)
- IGFALS (insulin like growth factor binding protein acid labile subunit)
- IGSF3 (immunoglobulin superfamily member 3)
- IL22RA1 (interleukin 22 receptor subunit alpha 1)
- IQGAP1 (IQ motif containing GTPase activating protein 1)
- ITCH (itchy E3 ubiquitin protein ligase)
- JUN (Jun proto-oncogene, AP-1 transcription factor subunit)
- KIF22 (kinesin family member 22)
- LBP (lipopolysaccharide binding protein)
- LIMCH1 (LIM and calponin homology domains 1)
- LOC100507009
- MAB21L1 (mab-21 like 1)
- MPP3 (MAGUK p55 scaffold protein 3)
- NPAS1 (neuronal PAS domain protein 1)
- NR3C1 (nuclear receptor subfamily 3 group C member 1)
- NR3C2 (nuclear receptor subfamily 3 group C member 2)
- NRF1 (nuclear respiratory factor 1)
- P2RY2 (purinergic receptor P2Y2)
- PIP4K2A (phosphatidylinositol-5-phosphate 4-kinase type 2 alpha)
- PPP2R5D (protein phosphatase 2 regulatory subunit B'delta)
- PROM1 (prominin 1)
- PRPF18 (pre-mRNA processing factor 18)
- PTMA (prothymosin alpha)
- RADX (RPA1 related single stranded DNA binding protein, X-linked)
- RGS9 (regulator of G protein signaling 9)
- RIPOR1 (RHO family interacting cell polarization regulator 1)
- SEC63 (SEC63 protein translocation regulator)
- SEPTIN6 (septin 6)
- TANC2 (tetratricopeptide repeat, ankyrin repeat and coiled-coil containing 2)
- TBX10 (T-box transcription factor 10)
- TFDP2 (transcription factor Dp-2)
- ZNF821 (zinc finger protein 821)

Down-regulated or lower (144):
- AASS (aminoadipate-semialdehyde synthase)
- ABCA5 (ATP binding cassette subfamily A member 5)
- ABCD2 (ATP binding cassette subfamily D member 2)
- ABCF1 (ATP binding cassette subfamily F member 1)
- ABLIM1 (actin binding LIM protein 1)
- ACTB (actin beta)
- ADAM11 (ADAM metallopeptidase domain 11)
- ADAM22 (ADAM metallopeptidase domain 22)
- ADCK2 (aarF domain containing kinase 2)
- ADCY2 (adenylate cyclase 2)
- ADH5 (alcohol dehydrogenase 5 (class III), chi polypeptide)
- ADH7 (alcohol dehydrogenase 7 (class IV), mu or sigma polypeptide)
- ADORA1 (adenosine A1 receptor)
- AGK (acylglycerol kinase)
- AIPL1 (AIP like 1 HSP90 co-chaperone)
- AKAP13 (A-kinase anchoring protein 13)
- ALDOC (aldolase, fructose-bisphosphate C)
- AMDHD2 (amidohydrolase domain containing 2)
- ANGPTL2 (angiopoietin like 2)
- ANKRD10 (ankyrin repeat domain 10)
- ANXA11 (annexin A11)
- ANXA5 (annexin A5)
- AQP1 (aquaporin 1 (Colton blood group))
- AQP4 (aquaporin 4)
- ARAP2 (ArfGAP with RhoGAP domain, ankyrin repeat and PH domain 2)
- ARG2 (arginase 2)
- ARHGAP25 (Rho GTPase activating protein 25)
- ARHGAP32 (Rho GTPase activating protein 32)
- ARHGAP35 (Rho GTPase activating protein 35)
- ARID3B (AT-rich interaction domain 3B)
- ARID5B (AT-rich interaction domain 5B)
- ARL4D (ARF like GTPase 4D)
- ARL6IP4 (ARF like GTPase 6 interacting protein 4)
- ASMT (acetylserotonin O-methyltransferase)
- ATP2A3 (ATPase sarcoplasmic/endoplasmic reticulum Ca2+ transporting 3)
- ATP2C1 (ATPase secretory pathway Ca2+ transporting 1)
- ATP9A (ATPase phospholipid transporting 9A)
- AUH (AU RNA binding methylglutaconyl-CoA hydratase)
- B3GNT1
- B4GALT1 (beta-1,4-galactosyltransferase 1)
- BABAM2 (BRISC and BRCA1 A complex member 2)
- BAZ2A (bromodomain adjacent to zinc finger domain 2A)
- BMP15 (bone morphogenetic protein 15)
- BSPRY (B-box and SPRY domain containing)
- C3 (complement C3)
- CACNA1I (calcium voltage-gated channel subunit alpha1 I)
- CACNA2D1 (calcium voltage-gated channel auxiliary subunit alpha2delta 1)
- CALM1 (calmodulin 1)
- CALU (calumenin)
- CAMK1G (calcium/calmodulin dependent protein kinase IG)
- CARMIL1 (capping protein regulator and myosin 1 linker 1)
- CASP3 (caspase 3)
- CCHCR1 (coiled-coil alpha-helical rod protein 1)
- CCN2 (cellular communication network factor 2)
- CCND3 (cyclin D3)
- CD3G (CD3 gamma subunit of T-cell receptor complex)
- CD4 (CD4 molecule)
- CD6 (CD6 molecule)
- CHD3 (chromodomain helicase DNA binding protein 3)
- CHRNA5 (cholinergic receptor nicotinic alpha 5 subunit)
- CIAO3 (cytosolic iron-sulfur assembly component 3)
- CMAS (cytidine monophosphate N-acetylneuraminic acid synthetase)
- COL9A2 (collagen type IX alpha 2 chain)
- COPE (coat protein complex I subunit epsilon)
- CTRL (chymotrypsin like)
- CUL9 (cullin 9)
- CYLD (CYLD lysine 63 deubiquitinase)
- DAP (death associated protein)
- DAXX (death domain associated protein)
- DDX19A (DEAD-box helicase 19A)
- DERA (deoxyribose-phosphate aldolase)
- DICER1 (dicer 1, ribonuclease III)
- DMAC2L (distal membrane arm assembly component 2 like)
- DNAJA3 (DnaJ heat shock protein family (Hsp40) member A3)
- DNAL4 (dynein axonemal light chain 4)
- DR1 (down-regulator of transcription 1)
- DSP (desmoplakin)
- DUS1L (dihydrouridine synthase 1 like)
- EDNRB (endothelin receptor type B)
- EED (embryonic ectoderm development)
- EGFR (epidermal growth factor receptor)
- ELAC1 (elaC ribonuclease Z 1)
- ELK4 (ETS transcription factor ELK4)
- FFAR3 (free fatty acid receptor 3)
- FKBP4 (FKBP prolyl isomerase 4)
- FOXF1 (forkhead box F1)
- GAPVD1 (GTPase activating protein and VPS9 domains 1)
- GJB1 (gap junction protein beta 1)
- GNA12 (G protein subunit alpha 12)
- GNPDA1 (glucosamine-6-phosphate deaminase 1)
- GPR161 (G protein-coupled receptor 161)
- HADHA (hydroxyacyl-CoA dehydrogenase trifunctional multienzyme complex subunit alpha)
- HDGFL3 (HDGF like 3)
- HEG1 (heart development protein with EGF like domains 1)
- HIKESHI (heat shock protein nuclear import factor hikeshi)
- HLA-B (major histocompatibility complex, class I, B)
- HNRNPDL (heterogeneous nuclear ribonucleoprotein D like)
- HROB (homologous recombination factor with OB-fold)
- HSPH1 (heat shock protein family H (Hsp110) member 1)
- HTR3B (5-hydroxytryptamine receptor 3B)
- ICAM1 (intercellular adhesion molecule 1)
- ICAM3 (intercellular adhesion molecule 3)
- IGHM (immunoglobulin heavy constant mu)
- IPO13 (importin 13)
- JADE2 (jade family PHD finger 2)
- JMJD6 (jumonji domain containing 6, arginine demethylase and lysine hydroxylase)
- KAT6A (lysine acetyltransferase 6A)
- KIF14 (kinesin family member 14)
- KLHL21 (kelch like family member 21)
- KXD1 (KxDL motif containing 1)
- LIPA (lipase A, lysosomal acid type)
- LPGAT1 (lysophosphatidylglycerol acyltransferase 1)
- LSM14A (LSM14A mRNA processing body assembly factor)
- MAP2K5 (mitogen-activated protein kinase kinase 5)
- MELK (maternal embryonic leucine zipper kinase)
- METRN (meteorin, glial cell differentiation regulator)
- MNAT1 (MNAT1 component of CDK activating kinase)
- NALF2 (NALCN channel auxiliary factor 2)
- NNT (nicotinamide nucleotide transhydrogenase)
- NUP93 (nucleoporin 93)
- NUSAP1 (nucleolar and spindle associated protein 1)
- OXA1L (OXA1L mitochondrial inner membrane insertase)
- PHGDH (phosphoglycerate dehydrogenase)
- PLSCR4 (phospholipid scramblase 4)
- PSMC6 (proteasome 26S subunit, ATPase 6)
- PSMD2 (proteasome 26S subunit ubiquitin receptor, non-ATPase 2)
- PUM2 (pumilio RNA binding family member 2)
- RAD9A (RAD9 checkpoint clamp component A)
- RFC2 (replication factor C subunit 2)
- SFN (stratifin)
- SKIC2 (SKI2 subunit of superkiller complex)
- SLC19A4P (solute carrier family 19 member 4, pseudogene)
- SMNDC1 (survival motor neuron domain containing 1)
- SORBS3 (sorbin and SH3 domain containing 3)
- SOX11 (SRY-box transcription factor 11)
- SPAG7 (sperm associated antigen 7)
- STAT3 (signal transducer and activator of transcription 3)
- STAT5B (signal transducer and activator of transcription 5B)
- SYP (synaptophysin)
- TMEM97 (transmembrane protein 97)
- USP14 (ubiquitin specific peptidase 14)
- XPNPEP1 (X-prolyl aminopeptidase 1)
- ZNF586 (zinc finger protein 586)
- ZSCAN12 (zinc finger and SCAN domain containing 12)

Gene set: CPC004 MCF7 6H-daunorubicin-10.0
